# Gnb5 KO mouse GSE29081 sample 2490

Organism: Mus musculus
Source: Enrichr library Gene Perturbations from GEO
Set type: genes differentially expressed after knockdown, knockout, mutation or overexpression of the named gene
Resource: http://www.ncbi.nlm.nih.gov/geo/

Up-regulated or higher (273):
0610040B10Rik, 1500002C15Rik, 1500015A07Rik, 1700018L02Rik, 1700023F02Rik, 1700072H12Rik, 1700091H14Rik, 1700109H08Rik, 2610028D06Rik, 2810454H06Rik, 2900052N01Rik, 2900079G21Rik, 4432414F05Rik, 4833408G04Rik, 4833411I10Rik, 4833418N02Rik, 4930429F24Rik, 4930444A19Rik, 4930444M15Rik, 4930474N09Rik, 4930483J18Rik, 4930528A17Rik, 4930563E18Rik, 4933406P04Rik, 5730403I07Rik,
5730480H06Rik, 6330525I24Rik, 6330576A10Rik, 6430500C12Rik, 9330161L09Rik, 9330171B17Rik, 9330179D12Rik, 9430027B09Rik, 9430037O13Rik, 9430064I24Rik, 9530057J20Rik, 9530082P21Rik, 9630009C16, 9630015K15Rik, A230057D06Rik, A2m, A330106F07Rik, Accsl, Acot3, Acr, Acvr2a, Adh1, AI835735, AI854517, Amn,
Dao, Apba2, Arg2, Arrdc1, Arrdc4, Asic2, Atp2a1, Atxn7l2, AU015536, AU041480, AU044157, AV099323, AW050198, B230303O12Rik, B4galnt4, BB236558, BC100530, Bglap2, Bpifa1, Brme1, C030026M15Rik, C130081A10Rik, C230035I16Rik, C77545, C80120,
C87490, Calhm6, Cdh26, Cdkl3, Cfap54, Cfap65, Cfap95, Chrac1, Ciart, Cirbp, Col17a1, Cox7b2, Cracdl, Csf2ra, Cstad, Cyp4f15, D19Ertd409e, D3Ertd258e, D4Ertd617e, D9Wsu90e, Ddx3y, Deaf1, Defb9, Dema1, Dennd3,
Dmrtc1a, Duoxa1, Dynlt2a3, E130014H10Rik, E230029C05Rik, E330018D03RIK, E430022K19Rik, Efhc2, Egf, Eif2s3y, Fcna, Fem1b, Fibcd1, Filip1, Fos, Fpr2, Frmpd2, Gm10762, Gm10785, Gm11681, Gm11772, Gm15834, Gm15867, Gm16491, GM20213,
Gm20383, Gm20735, Gm20747, Gm38457, Gm4983, Gm6860, Gm9484, Gm9925, Gm9947, Got1l1, Grid2ip, Grin2c, Guca1b, H2-Q7, H2ac19, Hacl1, Hdc, Hoatz, Hspb3, Hyi, Igfbp1, Ins1, Iqcm, Irs2, Irx1,
Jmjd7, Katnb1, Kcnj4, Kdm4d, Kdm5d, Klk1, Klk1b11, Klk1b27, Krt25, Lca5, Lgals3, LOC100040377, LOC100047123, LOC100503888, LOC100505027, Lrrc36, Lsp1, Lta4h, Lysmd2, Mdrl, Mical1, Minar2, Mirlet7b, Mlh1, Mlh3,
Morn3, Mospd4, Mpz, Mrap2, Mro, Mtcl2, Mthfs, Mybpc1, Mybpc2, Mybpc3, Mymx, Nab2, Ncmap, Neat1, Nlrp10, Nr1d1, Nr4a1, Nrros, Nxf3, Nrp, Orc1, Osbpl5, Otof, Parp11, Pax6os1,
Pbld2, Pcsk4, Pex14, Pfas, Pfkfb1, Pipox, Pla2g3, Pla2g4e, Plekhg5, Plin5, Pmfbp1, Polq, Prox1os, Prr29, Prr35, Rac3, Rapgefl1, Rasal1, Rasgef1c, Rasl2-9, Rbm11, Rfesd, Rgs11, Ribc1, Rps6,
Rsph9, Rtbdn, S100a8, S100a9, Saraf, Saxo4, Sec16b, Serpina3n, Sft2d3, Sp5, Slc16a14, Slc25a47, Slc2a4, Slc8b1, Slco4a1, Spdef, Spry1, Srebf1, Stfa2l1, Stfa3, Stk11ip, Tbx21, Tceal7, Me1, Tecta,
Tex26, Timd7-ps, Tm4sf5, Tmem232, Tmem269, Tmprss3, Tnnc2, Tnni3, Tpbg, Tsga13, Ttc29, Txnip, Uty, Vmn1r51, Vwf, Wif1, Xkrx, Xpo6, Zbtb42, Zfp707, Zfp941, Zgrf1, Zkscan17

Down-regulated or lower (325):
1110003F02Rik, 130004C03, 1500032P08Rik, 1700028N14Rik, 1700128E19Rik, 2010004M13Rik, 2500004C02Rik, 2610007B07Rik, 2610021A01Rik, 2610507I01Rik, 2900002J02Rik, 2900011L18Rik, 2900064B18Rik, 3110005L24Rik, 3110045C21Rik, 3110070M22Rik, 3632454L22Rik, 3830408D07Rik, 4921515G04Rik, 5330423I11Rik, 5330439K02Rik, 5430427G11Rik, 5730408A14Rik, 5730409N24Rik, 5730458M16Rik,
5730507C01Rik, 5830411J07Rik, 5930405F01Rik, 6030487A22Rik, 6330418B08Rik, 6330510M09Rik, 6530401F13Rik, 6720420G18Rik, 6720427H10Rik, 9030622M22Rik, 9130022E09, 9330161A08RIK, 9430013L14Rik, 9530004M16Rik, 9530085L11Rik, A130012E19Rik, A230091C14Rik, A430108E01RIK, A930012M21Rik, AA414903, Acbd5, Adam8, Adrb2, Ahsp, AI256396,
AI314760, AI315376, Alas2, Aldh1a1, Aldh1a7, Alpk3, Angptl8, Apoa2, Apol11b, Arg1, Ark2n, Atp6v0a1, AU014972, AU022882, AU023386, AW049021, B230214O09Rik, B430007K19RIK, Barx1, BB163080, BB166591, BB182297, BB283564, BC094435, Best1,
Bmp4, Bmp5, Bpnt1, C030041B07Rik, C130045F17Rik, C2cd2l, C330006P03Rik, C76555, C77581, C78692, C79242, C80258, C81615, C85445, Ca13, Ca4, Capn11, Cbln1os, Ccdc117, Ccdc25, Cd274, Cd3e, Cd52, Cd74, Cdc50a,
Cdh10, Cdh7, Cdk17, Cdk5rap1, Cenpc1, Cep162, Cep83os, Cep97, Cga, Cgas, Chrna6, Cldn25, Clec1b, Col12a1, Cplane2, Crtam, Cryab, Ctse, Cyp2f2, Cyp4b1, D15Ertd30e, D230044B12Rik, D2Ertd295e, D2Ertd640e, D3Wsu106e,
D430033H22Rik, D4Ertd76e, D530037H12Rik, D7Ertd558e, D930050J11, D9Ertd26e, Depdc1b, Depp1, Dixdc1, Dlc1, Dmrta1, Dmxl1, Dubr, E430024C06RIK, Ecrg4, Eno1, Enpep, Enpp1, Eps8l1, Epx, Erdr1x, F9, Fam124b, Fibin, Fmod,
Foxa1, Foxc2, Fxyd5, Gabrr2, Gcnt1, Gh, Gkn3, Gm15122, Gm15472, Gm16316, GM17456, Gm19531, GM19831, Gm19966, Gm2606, Gm4792, Gm7444, Gnb5, Gvin1, Gypa, H2bc23, H3c14, H3c4, H4c8, Hacd4,
Hba-a1, Hbb-b1, Hbb-b2, Higd1c, Hoxd1, Ifi203, Ifi205, Ifi211, Igf2, Igkv6-23, Igkv8-30, Iglc2, Il31ra, Irf9, Isg20, Itgb3, Jcad, Kbtbd8, Kcne2, Kctd21, Krabd5, LOC100047957, LOC100504841, LOC102639375, LOC433053,
Lpar6, Lratd1, Lypd2, Map2k3os, Mars2, Mir100hg, Mir1931, Mkx, Mndal, Moxd1, Mpzl2, Ms4a1, Myo5c, Ndel1, Nuf2, Nxpe4, Oasl2, Ogn, Olfml2a, Omd, Otop2, P3h2, Pabir2, Pdxdc1, Pdzph1,
Pgbd1, Pigh, Pik3ap1, Plekhd1os, Plet1os, Plscr2, Ccn3, Pou2af1, Ppbp, Ppih, Ppp1r3b, Prl, Prss16, Prss35, Cap1, Pts, Rab7b, Raet1a, Rarb, Rbm12b1, Rbm12b2, Rbm3, Rec114, Rgs5, Rin2,
Rmst, Rnase1, Rpl7-ps8, Rps15a-ps6, Rps25, Rsad2, Rsl1, Samd9l, Shisa3, Slc15a2, Slc16a12, Slc25a37, Slc2a4rg-ps, Slc39a2, Slc47a1, Slc4a1, Slc5a7, Slc6a3, Slfnlnc, Slitrk4, Smco3, Snhg26, Spink10, Spta1, Srms,
Stk32a, Stx19, Tbr1, Tceanc2, Tcim, Tdg, Tent5c, Th, Thap2, Thbd, Themis2, Tm6sf2, Tmem181a, Tmem267, Tmod3, Tmprss13, Tnfaip6, Tnfrsf25, Treml1, Trim10, Trim17, Tspan8, Ttr, Tubb1, Tubd1,
Ube2l6, Ube4bos1, Uqcc6, Utp18, Vmn2r129, Xist, Zfp11, Zfp113, Zfp119a, Zfp141, Zfp182, Zfp418, Zfp429, Zfp433, Zfp449, Zfp493, Zfp58, Zfp583, Zfp69, Zfp691, Zfp758, Zfp874a, Zfp937, Zic3, Zswim3

Study: GSE29081
